Organism: Homo sapiens
Source: Harmonizome dataset Carcinogenome Chemical Perturbation Carcinogenicity Signatures
Set type: small molecule perturbation
Association: gene-small molecule perturbation associations by differential expression of gene following small molecule perturbation
Measurement: gene expression by L1000 assay

Increased expression (130):
SNAP25, CNRIP1, ADGRE5, STK10, MAMLD1, SSBP2, RELB, BCL7B, PLP1, STMN2, GPER1, AGR2, VGLL4, KIF5C, VAPB, GATA3, TBC1D16, PKIG, ABL1, HEY1, SEMA6D, TIMM22, CETN3, PRR7, PBK,
PMP2, NSG2, HS3ST2, KDM5D, CCNG1, EIF1AY, PTPRZ1, CAPN7, DEPDC1, KDM5A, GNG4, OLFM1, ADGRL3, UFSP2, MICALL1, TLR5, DDX3Y, ERCC1, NEFL, RAB20, SNAP91, SREK1, IKZF5, NSA2, LILRA4,
BAHD1, ZIC1, CCDC186, SV2B, BRINP2, GPM6B, LRRN3, FER, NANS, ADGRB3, GSTT2B, WDR37, FEV, PHACTR1, QTMAN, PEAK1, PER1, ITPA, STAC, TLE3, DCX, RRP8, NR2C2, RBM5, ZNF589,
RASSF2, TRPV2, FRG1, SCG3, NR1D2, ZNF571, XPC, NDUFB5, CTTN, ZDHHC14, JAM2, PI15, ZWILCH, GABRA1, MNT, KDELR1, SMPD3, CORO7-PAM16, LMCD1, HMBOX1, UIMC1, SLC17A9, CCNA1, ATP12A, SERPINA3,
NCAN, CGREF1, KARS1, XYLT1, SEZ6L, NEFM, SPG7, FBXO11, TNFRSF1B, CABYR, NELL1, RPL29, LOC127933115, BCAN, EIF4EBP3, INKA2, NECAB3, CLASP2, SLC17A7, ATP13A2, LUM, RGS7, TRIM9, LOC102723713, SLC5A7,
TSPAN31, LRRC20, ALDOC, ATP6V1G2, UTY

Decreased expression (124):
SLC35F2, PUF60, MPC2, PMM2, UFM1, RPIA, PGAM4, S100A8, CHIC2, BAG3, SLC35A1, TRAPPC3, ATF5, DNM1L, TIMM17B, MRPS15, YARS2, MRPS31, UBA1, MTRF1, KDM5C, SCRIB, IPO13, MICB, IGFBP7,
NAA16, CILP, RUSC2, SOD1, CFAP298, IL18, CDK8, SRSF4, AMOTL2, TOR1A, MFF, DGAT1, CD1D, RXYLT1, REV1, CHAF1B, PPP2R5E, EPHA2, LOC124905557, FZD10, CMAS, DPP3, ACAA1, HSD11B1, TLE1,
GPAA1, NAA60, NINJ2, KRT81, PSMC5, SMC1A, SPINT1, ATP6V0A4, PTPN14, KCNG2, COL17A1, VPS28, LY6G6F-LY6G6D, KCNK5, SCPEP1, SLC52A2, PLAAT3, DDX11, H2BC5, SLC38A10, MAP3K7, NUDC, CDA, ZNF7, GLB1L2,
CPSF1, RCBTB1, MSN, HSPH1, MPHOSPH8, ZRSR2, NFYB, DNAJC15, FNDC3B, USP9X, H2BC9, COL8A2, MPO, NKX2-5, PRPF38B, CYBC1, CD200, PRR13, BPGM, HSF1, ZDHHC13, FXYD2, TSR2, CD1E, AIFM2,
BOP1, TIMP1, ARHGEF18, KCNK1, AOAH, SDF2L1, AKAP17A, LYPD1, IPO8, STK38, PPP1R3C, NAGPA, TSTD1, OPLAH, BMP8B, AKAP11, THOC6, HSPA5, PBLD, RRAGC, SLC25A28, ULK1, H2AX, CDCA8

Gene set: CRCGN015_MCF10A.TP53.M_24H:I05
monoethylhexylphthalate 33.66 um perturbation at 24 h in MCF10A.TP53.M (Carcinogenome)
